Set: CPC019 A549 6H-BRD-K24861700-10.0
Species: Homo sapiens
Database: Enrichr library LINCS L1000 Chem Pert
Set type: genes differentially expressed after treatment with a drug or compound
Resource: https://clue.io/

Up-regulated or higher (88):
- ABI2 (abl interactor 2)
- ADCY9 (adenylate cyclase 9)
- ANO10 (anoctamin 10)
- ARID4B (AT-rich interaction domain 4B)
- ARL4C (ARF like GTPase 4C)
- BTG1 (BTG anti-proliferation factor 1)
- CAPN11 (calpain 11)
- CCND1 (cyclin D1)
- CD4 (CD4 molecule)
- CDK2AP1 (cyclin dependent kinase 2 associated protein 1)
- CEP104 (centrosomal protein 104)
- CHODL (chondrolectin)
- CLEC16A (C-type lectin domain containing 16A)
- CLTB (clathrin light chain B)
- COCH (cochlin)
- COLGALT2 (collagen beta(1-O)galactosyltransferase 2)
- CRTAP (cartilage associated protein)
- CUL9 (cullin 9)
- CYP1A2 (cytochrome P450 family 1 subfamily A member 2)
- DTNA (dystrobrevin alpha)
- DUSP14 (dual specificity phosphatase 14)
- DYRK1B (dual specificity tyrosine phosphorylation regulated kinase 1B)
- EHD2 (EH domain containing 2)
- EPS8L2 (EPS8 signaling adaptor L2)
- ERG28 (ergosterol biosynthesis 28 homolog)
- ESYT1 (extended synaptotagmin 1)
- ETAA1 (ETAA1 activator of ATR kinase)
- EXT1 (exostosin glycosyltransferase 1)
- FZD2 (frizzled class receptor 2)
- GABRG2 (gamma-aminobutyric acid type A receptor subunit gamma2)
- GAP43 (growth associated protein 43)
- GATA2 (GATA binding protein 2)
- HAVCR1 (hepatitis A virus cellular receptor 1)
- HDGFL3 (HDGF like 3)
- HINT1 (histidine triad nucleotide binding protein 1)
- HIP1R (huntingtin interacting protein 1 related)
- HNRNPA3 (heterogeneous nuclear ribonucleoprotein A3)
- HSPA1L (heat shock protein family A (Hsp70) member 1 like)
- HTR5A (5-hydroxytryptamine receptor 5A)
- ICAM2 (intercellular adhesion molecule 2)
- IER3IP1 (immediate early response 3 interacting protein 1)
- IFNGR1 (interferon gamma receptor 1)
- IFT81 (intraflagellar transport 81)
- IGF1R (insulin like growth factor 1 receptor)
- IL22RA1 (interleukin 22 receptor subunit alpha 1)
- INTS9 (integrator complex subunit 9)
- ITGA7 (integrin subunit alpha 7)
- ITIH3 (inter-alpha-trypsin inhibitor heavy chain 3)
- ITPR1 (inositol 1,4,5-trisphosphate receptor type 1)
- KAT8 (lysine acetyltransferase 8)
- KCNJ5 (potassium inwardly rectifying channel subfamily J member 5)
- KCNS1 (potassium voltage-gated channel modifier subfamily S member 1)
- KNG1 (kininogen 1)
- LGI1 (leucine rich glioma inactivated 1)
- LILRB3 (leukocyte immunoglobulin like receptor B3)
- LMO4 (LIM domain only 4)
- LRPAP1 (LDL receptor related protein associated protein 1)
- LSM14A (LSM14A mRNA processing body assembly factor)
- MARS1 (methionyl-tRNA synthetase 1)
- MEST (mesoderm specific transcript)
- MICOS10P1 (MICOS10 pseudogene 1)
- MTMR7 (myotubularin related protein 7)
- NBR1 (NBR1 autophagy cargo receptor)
- NCR1 (natural cytotoxicity triggering receptor 1)
- NR2E3 (nuclear receptor subfamily 2 group E member 3)
- NRP1 (neuropilin 1)
- NUP133 (nucleoporin 133)
- PATJ (PATJ crumbs cell polarity complex component)
- POLR2I (RNA polymerase II subunit I)
- PPFIBP2 (PPFIB scaffold protein 2)
- PPIA (peptidylprolyl isomerase A)
- PPIC (peptidylprolyl isomerase C)
- PRKCI (protein kinase C iota)
- PRPSAP2 (phosphoribosyl pyrophosphate synthetase associated protein 2)
- PSG1 (pregnancy specific beta-1-glycoprotein 1)
- PVALB (parvalbumin)
- PWP1 (PWP1 homolog, endonuclein)
- SNHG20 (small nucleolar RNA host gene 20)
- ST8SIA3 (ST8 alpha-N-acetyl-neuraminide alpha-2,8-sialyltransferase 3)
- SYNRG (synergin gamma)
- TAF5 (TATA-box binding protein associated factor 5)
- TALDO1 (transaldolase 1)
- TANC2 (tetratricopeptide repeat, ankyrin repeat and coiled-coil containing 2)
- TCF20 (transcription factor 20)
- TM4SF1 (transmembrane 4 L six family member 1)
- UBR7 (ubiquitin protein ligase E3 component n-recognin 7)
- XK (X-linked Kx blood group antigen, Kell and VPS13A binding protein)
- ZKSCAN4 (zinc finger with KRAB and SCAN domains 4)

Down-regulated or lower (78):
FZR1, OXA1L, CCHCR1, CCL5, FLAD1, APOC4, TNFRSF4, DENR, RETREG2, AP3S2, HLA-DRA, DRD1, TMEM230, IGFBP1, AKR1B1, CASP2, KDELR2, IGL, ALX3, RNPS1, NMT1, ZNF862, B3GALT1, ASMT, BTG3,
DNAJC4, ART1, BCAT2, F11R, ATXN3, CACNB1, PTGS1, CDC14B, AURKA, PTK2B, DHRS2, CEP83, IGFBP2, ASAP3, CD3E, AIPL1, UFM1, CASKIN2, DICER1, AVEN, CCL19, PDIA6, GATA3, DPT, CYP4B1,
PRB1, GP2, BIN1, CDADC1, DLGAP4, CENPM, BTF3, IKBKE, GTSE1, DIP2A, CCDC85B, CHD7, PVRIG, C6orf62, FAM149B1, EHMT1, ESRRA, APMAP, AMZ2, CRIM1, CASP10, TIPARP, CIB2, ASGR2, UBE3C,
ZNF91, DHRS9, NIT1
